Organism: Mus musculus
Source: Enrichr library HDSigDB Mouse 2021
Set type: gene signatures collected for Huntington's disease research
Resource: https://www.hdinhd.org/

Genes (30):
- Prkcg (protein kinase C, gamma)
- Tinagl1 (tubulointerstitial nephritis antigen-like 1)
- Tmem40 (transmembrane protein 40)
- Rapgef5 (Rap guanine nucleotide exchange factor (GEF) 5)
- Wbp1l (WW domain binding protein 1 like)
- Lnx1 (ligand of numb-protein X 1)
- Cxcr2 (C-X-C motif chemokine receptor 2)
- Efnb3 (ephrin B3)
- Gadd45g (growth arrest and DNA-damage-inducible 45 gamma)
- Btbd16 (BTB domain containing 16)
- Cfap299 (cilia and flagella associated protein 299)
- E2f7 (E2F transcription factor 7)
- Lrrc7 (leucine rich repeat containing 7)
- Ovol1 (ovo like zinc finger 1)
- Slc7a8 (solute carrier family 7 (cationic amino acid transporter, y+ system), member 8)
- Otub2 (OTU domain, ubiquitin aldehyde binding 2)
- Rin2 (Ras and Rab interactor 2)
- Slc30a1 (solute carrier family 30 (zinc transporter), member 1)
- Acvr1b (activin A receptor, type 1B)
- Rab33a (RAB33A, member RAS oncogene family)
- Mc1r (melanocortin 1 receptor)
- Dnaja1 (DnaJ heat shock protein family (Hsp40) member A1)
- Pnmt (phenylethanolamine-N-methyltransferase)
- Tmem252 (transmembrane protein 252)
- Prima1 (proline rich membrane anchor 1)
- Sh2b3 (SH2B adaptor protein 3)
- Slc25a25 (solute carrier family 25 (mitochondrial carrier, phosphate carrier), member 25)
- Fgfr3 (fibroblast growth factor receptor 3)
- Mogat1 (monoacylglycerol O-acyltransferase 1)
- Pitx3 (paired-like homeodomain transcription factor 3)

Set: Genes Up-Regulated Upon Heat Shock In Quadriceps Of R6/2 Mice GSE95602
Study: GSE95602
